Set: clopamide-5402
Species: Homo sapiens
Database: Harmonizome dataset CMAP Signatures of Differentially Expressed Genes for Small Molecules
Set type: small molecule perturbation
Association: gene-small molecule associations by differential expression of gene following small molecule perturbation
Measurement: gene expression by microarray

Increased expression (97):
- PLCB3 (phospholipase C beta 3)
- SLC25A21 (solute carrier family 25 member 21)
- FBXO41 (F-box protein 41)
- ALDOB (aldolase, fructose-bisphosphate B)
- CPEB3 (cytoplasmic polyadenylation element binding protein 3)
- FGF3 (fibroblast growth factor 3)
- PRMT2IP (PRMT2 interacting protein)
- PDE3B (phosphodiesterase 3B)
- C22orf46P (chromosome 22 open reading frame 46, pseudogene)
- GPR137 (G protein-coupled receptor 137)
- TNFRSF8 (TNF receptor superfamily member 8)
- POLL (DNA polymerase lambda)
- SOX9 (SRY-box transcription factor 9)
- PCSK6 (proprotein convertase subtilisin/kexin type 6)
- FGF1 (fibroblast growth factor 1)
- A2M (alpha-2-macroglobulin)
- SLC2A9 (solute carrier family 2 member 9)
- TBC1D22A (TBC1 domain family member 22A)
- ZNF76 (zinc finger protein 76)
- ABCA7 (ATP binding cassette subfamily A member 7)
- BHLHE40 (basic helix-loop-helix family member e40)
- CTAGE1 (cutaneous T cell lymphoma-associated antigen 1)
- CFLAR (CASP8 and FADD like apoptosis regulator)
- PLEKHA2 (pleckstrin homology domain containing A2)
- AGAP2 (ArfGAP with GTPase domain, ankyrin repeat and PH domain 2)
- WAPL (WAPL cohesin release factor)
- NUP188 (nucleoporin 188)
- COL11A2 (collagen type XI alpha 2 chain)
- FANCA (FA complementation group A)
- MEF2D (myocyte enhancer factor 2D)
- FAM135A (family with sequence similarity 135 member A)
- CCN1 (cellular communication network factor 1)
- GRM3 (glutamate metabotropic receptor 3)
- CLDN17 (claudin 17)
- PTCH2 (patched 2)
- SP1 (Sp1 transcription factor)
- DMTN (dematin actin binding protein)
- TGFBR1 (transforming growth factor beta receptor 1)
- NIPSNAP3B (nipsnap homolog 3B)
- ACADS (acyl-CoA dehydrogenase short chain)
- AKR1C1 (aldo-keto reductase family 1 member C1)
- ZNF473 (zinc finger protein 473)
- NKX2-5 (NK2 homeobox 5)
- IFNW1 (interferon omega 1)
- CFAP70 (cilia and flagella associated protein 70)
- GAS7 (growth arrest specific 7)
- INHBA (inhibin subunit beta A)
- RIMS3 (regulating synaptic membrane exocytosis 3)
- SNRK (SNF related kinase)
- MST1 (macrophage stimulating 1)
- HFE (homeostatic iron regulator)
- NR4A1 (nuclear receptor subfamily 4 group A member 1)
- CCN3 (cellular communication network factor 3)
- PTGER2 (prostaglandin E receptor 2)
- CEP164 (centrosomal protein 164)
- SIPA1 (signal-induced proliferation-associated 1)
- NGDN (neuroguidin)
- ERN2 (endoplasmic reticulum to nucleus signaling 2)
- KCNN1 (potassium calcium-activated channel subfamily N member 1)
- CYP2W1 (cytochrome P450 family 2 subfamily W member 1)
- FGD1 (FYVE, RhoGEF and PH domain containing 1)
- IVL (involucrin)
- ISG20L2 (interferon stimulated exonuclease gene 20 like 2)
- CLPS (colipase)
- SIK3 (SIK family kinase 3)
- C3 (complement C3)
- CLCN7 (Cl-/H+ antiporter 7)
- IRF5 (interferon regulatory factor 5)
- GLRA1 (glycine receptor alpha 1)
- H4C4 (H4 clustered histone 4)
- PAIP2B (poly(A) binding protein interacting protein 2B)
- ASIC4 (acid sensing ion channel subunit family member 4)
- AFAP1 (actin filament associated protein 1)
- ACTA1 (actin alpha 1, skeletal muscle)
- SOS2 (SOS Ras/Rho guanine nucleotide exchange factor 2)
- PBXIP1 (PBX homeobox interacting protein 1)
- DAPK2 (death associated protein kinase 2)
- MLXIP (MLX interacting protein)
- CAMK2G (calcium/calmodulin dependent protein kinase II gamma)
- ARNT (aryl hydrocarbon receptor nuclear translocator)
- ZMYND11 (zinc finger MYND-type containing 11)
- ALOX15 (arachidonate 15-lipoxygenase)
- HGD (homogentisate 1,2-dioxygenase)
- DESI2 (desumoylating isopeptidase 2)
- CYP2C9 (cytochrome P450 family 2 subfamily C member 9)
- FBXO11 (F-box protein 11)
- HLA-DPA1 (major histocompatibility complex, class II, DP alpha 1)
- IRF4 (interferon regulatory factor 4)
- PML (PML nuclear body scaffold)
- MMP3 (matrix metallopeptidase 3)
- ZNF287 (zinc finger protein 287)
- MYL4 (myosin light chain 4)
- GJA4 (gap junction protein alpha 4)
- ARTN (artemin)
- GM2A (ganglioside GM2 activator)
- N4BP1 (NEDD4 binding protein 1)
- PVR (PVR cell adhesion molecule)

Decreased expression (98):
- AKR1B10 (aldo-keto reductase family 1 member B10)
- APLP1 (amyloid beta precursor like protein 1)
- APOD (apolipoprotein D)
- ARMC6 (armadillo repeat containing 6)
- BAG4 (BAG cochaperone 4)
- BBC3 (BCL2 binding component 3)
- C1orf159 (chromosome 1 open reading frame 159)
- CAPN5 (calpain 5)
- CD79B (CD79b molecule)
- CD8A (CD8 subunit alpha)
- CES3 (carboxylesterase 3)
- CIC (capicua transcriptional repressor)
- CLGN (calmegin)
- CLSTN2 (calsyntenin 2)
- CORT (cortistatin)
- CPPED1 (calcineurin like phosphoesterase domain containing 1)
- CPTP (ceramide-1-phosphate transfer protein)
- CRISPLD2 (cysteine rich secretory protein LCCL domain containing 2)
- CRY2 (cryptochrome circadian regulator 2)
- DFFB (DNA fragmentation factor subunit beta)
- DIXDC1 (DIX domain containing 1)
- DNMT3A (DNA methyltransferase 3 alpha)
- EHMT1 (euchromatic histone lysine methyltransferase 1)
- ELOA2 (elongin A2)
- EPHX2 (epoxide hydrolase 2)
- ETAA1 (ETAA1 activator of ATR kinase)
- FAAP100 (FA core complex associated protein 100)
- GLS2 (glutaminase 2)
- GNA14 (G protein subunit alpha 14)
- GUCY1B2 (guanylate cyclase 1 soluble subunit beta 2 (pseudogene))
- HDAC5 (histone deacetylase 5)
- HLA-DMA (major histocompatibility complex, class II, DM alpha)
- IFI27 (interferon alpha inducible protein 27)
- IFI6 (interferon alpha inducible protein 6)
- INPP5J (inositol polyphosphate-5-phosphatase J)
- IRX4 (iroquois homeobox 4)
- KCNF1 (potassium voltage-gated channel modifier subfamily F member 1)
- KLK5 (kallikrein related peptidase 5)
- LIN7A (lin-7 cell polarity scaffold A)
- LRP2 (LDL receptor related protein 2)
- LRP3 (LDL receptor related protein 3)
- LYPD1 (LY6/PLAUR domain containing 1)
- MAP1S (microtubule associated protein 1S)
- MAP3K8 (mitogen-activated protein kinase kinase kinase 8)
- MAPKBP1 (mitogen-activated protein kinase binding protein 1)
- MFAP2 (microfibril associated protein 2)
- MICALL2 (MICAL like 2)
- MTERF4 (mitochondrial transcription termination factor 4)
- MUL1 (mitochondrial E3 ubiquitin protein ligase 1)
- NALF2 (NALCN channel auxiliary factor 2)
- NFKBIL1 (NFKB inhibitor like 1)
- NHERF2 (NHERF family PDZ scaffold protein 2)
- NPFFR1 (neuropeptide FF receptor 1)
- NPTX1 (neuronal pentraxin 1)
- NRGN (neurogranin)
- ODAD2 (outer dynein arm docking complex subunit 2)
- OLFML2A (olfactomedin like 2A)
- ONECUT2 (one cut homeobox 2)
- OPA3 (outer mitochondrial membrane lipid metabolism regulator OPA3)
- PACS1 (phosphofurin acidic cluster sorting protein 1)
- PCSK7 (proprotein convertase subtilisin/kexin type 7)
- PDE12 (phosphodiesterase 12)
- PDK1 (pyruvate dehydrogenase kinase 1)
- PGBD5 (piggyBac transposable element derived 5)
- PLEKHB1 (pleckstrin homology domain containing B1)
- POLR3D (RNA polymerase III subunit D)
- PTPRCAP (protein tyrosine phosphatase receptor type C associated protein)
- RAB11FIP5 (RAB11 family interacting protein 5)
- RAB3D (RAB3D, member RAS oncogene family)
- RNF126P1 (ring finger protein 126 pseudogene 1)
- RPGR (retinitis pigmentosa GTPase regulator)
- RPL13P5 (ribosomal protein L13 pseudogene 5)
- S100A9 (S100 calcium binding protein A9)
- SAYSD1 (SAYSVFN motif domain containing 1)
- SEC61A2 (SEC61 translocon subunit alpha 2)
- SETD1A (SET domain containing 1A, histone lysine methyltransferase)
- SLC9A1 (solute carrier family 9 member A1)
- SMPDL3B (sphingomyelin phosphodiesterase acid like 3B)
- SP140L (SP140 like nuclear body protein)
- SPINK5 (serine peptidase inhibitor Kazal type 5)
- STAG3L4 (STAG3 cohesin complex component like 4 (pseudogene))
- STARD13 (StAR related lipid transfer domain containing 13)
- TCTN1 (tectonic family member 1)
- TENT5C (terminal nucleotidyltransferase 5C)
- TEP1 (telomerase associated protein 1)
- TESC (tescalcin)
- TET3 (tet methylcytosine dioxygenase 3)
- TFAP4 (transcription factor AP-4)
- TMEM120B (transmembrane protein 120B)
- TMEM212 (transmembrane protein 212)
- TOP6BL (TOP6B like initiator of meiotic double strand breaks)
- TRIM36 (tripartite motif containing 36)
- TTLL1 (TTL family tubulin polyglutamylase complex subunit L1)
- USP27X (ubiquitin specific peptidase 27 X-linked)
- VGF (VGF nerve growth factor inducible)
- WFDC2 (WAP four-disulfide core domain 2)
- ZNF205 (zinc finger protein 205)
- ZNF551 (zinc finger protein 551)
